AD-86-XL96_1uM
Homo sapiens, Harmonizome dataset NIBR DRUG-seq U2OS MoA Box Gene Expression Profiles

Dose=1uM, Lansoprazole, H+/K+-ATPase Inhibitors targeting ATP4A, ATP4B (Novartis, 3883)

Link: https://pubchem.ncbi.nlm.nih.gov/compound/3883
Set type: drug perturbation
Association: gene-drug perturbation associations by differential expression of gene following drug perturbation
Measurement: gene expression by RNA-seq

Increased expression (1):
- RPL35 (ribosomal protein L35)
